Organism: Homo sapiens
Source: Enrichr library LINCS L1000 Chem Pert
Set type: genes differentially expressed after treatment with a drug or compound
Resource: https://clue.io/

Up-regulated or higher (168):
ABI2, ACKR4, ACO2, ACTL8, AICDA, AK2, AKAP7, ALAD, ALMS1, ANKRA2, APBA1, APBB2, APOE, AQP4, ARFRP1, ARHGAP28, ARID1A, ARL4C, ASGR2, ATF4, ATP2B2, ATP2C1, ATP6V0A2, ATXN2L, BCL7C,
C1orf116, C2CD2L, C2orf42, C5, CA12, CACNA1D, CACNB2, CALD1, CAMK2B, CAPG, CAPN10, CAPN9, CAPZA2, CBFA2T2, CCHCR1, CD2BP2, CD4, CDS2, CEP104, CEP68, CFH, CHCHD7, CHRDL1, CHRND, CLEC10A,
CLPX, CLTA, CLU, COL11A2, COL18A1, CRISP1, CSNK1G1, CTAGE11P, CTBP2, CYP2R1, CYP51A1, DCLK1, DDB2, DHRS12, DHTKD1, DICER1, DLGAP4, DPT, DSG2, EDA, EGFR, EI24, EIF1AY, ELF5, ELP4,
ENDOU, ENSA, EP400, EPHA7, EPOR, ETV2, F10, FAH, FAM182B, FBXL6, FBXO24, FGF8, FOSL2, FRS2, FUS, GCFC2, GET3, GJB3, GNB5, GOLGB1, GPC1, GTF2H3, GUCY1B1, GUCY1B2, HES1,
HIGD1B, HIGD2A, HSPH1, HTR5A, IFNGR1, IFT81, IGHM, INKA2, ITIH3, ITPR1, KCNK1, MELK, MIA2, NAXD, NIBAN1, NOSIP, NOTCH1, NPEPL1, NPHS1, NPHS2, NQO2, NR0B1, NR0B2, ODR4, OXSR1,
P2RY2, P4HA2, PARD3, PBX1, PKLR, PLPBP, PMEPA1, PNP, PRX, PTGES, RAD50, REEP4, RPA1, RREB1, SHTN1, SKP1, SORBS3, SRPK3, STMN1, TAF1A, TAF4, TEDC2, TGFB2, TJP1, TLCD3A,
TMEM177, TMEM259, TRIB3, TRIM13, TUBB6, UBQLN2, VAMP2, VEGFA, VWA7, WASHC3, XK, ZNF512B, ZNF586, ZNF783, ZNF862, ZNF91, ZNHIT2, ZWILCH

Down-regulated or lower (92):
- ARHGAP33 (Rho GTPase activating protein 33)
- GATA3 (GATA binding protein 3)
- ADAM12 (ADAM metallopeptidase domain 12)
- FMO2 (flavin containing dimethylaniline monoxygenase 2)
- CD209 (CD209 molecule)
- ZNF93 (zinc finger protein 93)
- BCR (BCR activator of RhoGEF and GTPase)
- ARL3 (ARF like GTPase 3)
- ARHGEF17 (Rho guanine nucleotide exchange factor 17)
- BPHL (biphenyl hydrolase like)
- NUS1P3 (NUS1 pseudogene 3)
- ZRSR2 (zinc finger CCCH-type, RNA binding motif and serine/arginine rich 2)
- TP53BP1 (tumor protein p53 binding protein 1)
- CCL5 (C-C motif chemokine ligand 5)
- CLEC7A (C-type lectin domain containing 7A)
- JPT2 (Jupiter microtubule associated homolog 2)
- AQP8 (aquaporin 8)
- KNG1 (kininogen 1)
- SGF29 (SAGA complex associated factor 29)
- CCDC68 (coiled-coil domain containing 68)
- GABRR2 (gamma-aminobutyric acid type A receptor subunit rho2)
- LPGAT1 (lysophosphatidylglycerol acyltransferase 1)
- CBS (cystathionine beta-synthase)
- TEX264 (testis expressed 264, ER-phagy receptor)
- AMMECR1 (AMMECR nuclear protein 1)
- PMP22 (peripheral myelin protein 22)
- ATP2B1 (ATPase plasma membrane Ca2+ transporting 1)
- ASMT (acetylserotonin O-methyltransferase)
- ABCF2 (ATP binding cassette subfamily F member 2)
- PHKB (phosphorylase kinase regulatory subunit beta)
- ZBTB35 (zinc finger and BTB domain containing 35)
- SH3BP5 (SH3 domain binding protein 5)
- H2AC8 (H2A clustered histone 8)
- DPP6 (dipeptidyl peptidase like 6)
- EPHB1 (EPH receptor B1)
- ARHGAP32 (Rho GTPase activating protein 32)
- EVA1B (eva-1 homolog B)
- RAMP2 (receptor activity modifying protein 2)
- AKR1C1 (aldo-keto reductase family 1 member C1)
- JMJD6 (jumonji domain containing 6, arginine demethylase and lysine hydroxylase)
- PRR15L (proline rich 15 like)
- TAFAZZIN (tafazzin, phospholipid-lysophospholipid transacylase)
- MST1R (macrophage stimulating 1 receptor)
- NRAS (NRAS proto-oncogene, GTPase)
- ERAP1 (endoplasmic reticulum aminopeptidase 1)
- MTCL1 (microtubule crosslinking factor 1)
- ZNF318 (zinc finger protein 318)
- CASP3 (caspase 3)
- CCDC15 (coiled-coil domain containing 15)
- CRYGC (crystallin gamma C)
- RECK (reversion inducing cysteine rich protein with kazal motifs)
- CTNS (cystinosin, lysosomal cystine transporter)
- FAM149B1 (family with sequence similarity 149 member B1)
- ZNF839 (zinc finger protein 839)
- DUSP1 (dual specificity phosphatase 1)
- RAC2 (Rac family small GTPase 2)
- NR4A3 (nuclear receptor subfamily 4 group A member 3)
- PLA2G4A (phospholipase A2 group IVA)
- PTPRK (protein tyrosine phosphatase receptor type K)
- ARHGAP25 (Rho GTPase activating protein 25)
- SNHG20 (small nucleolar RNA host gene 20)
- AMIGO2 (adhesion molecule with Ig like domain 2)
- CLN3 (CLN3 lysosomal/endosomal transmembrane protein, battenin)
- TCERG1 (transcription elongation regulator 1)
- GAR1 (GAR1 ribonucleoprotein)
- CGGBP1 (CGG triplet repeat binding protein 1)
- DRAM1 (DNA damage regulated autophagy modulator 1)
- CYP4A11 (cytochrome P450 family 4 subfamily A member 11)
- ANXA11 (annexin A11)
- CLDN7 (claudin 7)
- EPS8 (EGFR pathway substrate 8, signaling adaptor)
- CISD1 (CDGSH iron sulfur domain 1)
- TIMM9 (translocase of inner mitochondrial membrane 9)
- XBP1 (X-box binding protein 1)
- CLTC (clathrin heavy chain)
- HBB (hemoglobin subunit beta)
- PLEKHH3 (pleckstrin homology, MyTH4 and FERM domain containing H3)
- HFE (homeostatic iron regulator)
- FAM153A (family with sequence similarity 153 member A)
- CHD8 (chromodomain helicase DNA binding protein 8)
- ALX3 (ALX homeobox 3)
- GPAA1 (glycosylphosphatidylinositol anchor attachment 1)
- EIF3M (eukaryotic translation initiation factor 3 subunit M)
- BRD8 (bromodomain containing 8)
- CRYGB (crystallin gamma B)
- APOBEC3G (apolipoprotein B mRNA editing enzyme catalytic subunit 3G)
- TRIO (trio Rho guanine nucleotide exchange factor)
- ZNRF4 (zinc and ring finger 4)
- ADM (adrenomedullin)
- DMAC2L (distal membrane arm assembly component 2 like)
- EHMT1 (euchromatic histone lysine methyltransferase 1)
- GLRX (glutaredoxin)

Gene list: CPC006 HCC515 6H-bi 2536-10.0
